Gene list: NCOA6
Species: Homo sapiens
Database: Harmonizome dataset LINCS L1000 CMAP CRISPR Knockout Consensus Signatures
Description: nuclear receptor coactivator 6. The protein encoded by this gene is a transcriptional coactivator that can interact with nuclear hormone receptors to enhance their transcriptional activator functions. This protein has been shown to be involved in the hormone-dependent coactivation of several receptors, including prostanoid, retinoid, vitamin D3, thyroid hormone, and steroid receptors. Alternatively spliced transcript variants encoding different isoforms have been described for this gene. [provided by RefSeq, Jun 2011] (NCBI Entrez Gene Database, 23054)
Link: https://ncbi.nlm.nih.gov/gene/23054
Set type: gene perturbation
Association: gene-gene associations by differential expression of gene A following perturbation of gene B
Measurement: gene expression by L1000 assay

Increased expression (249):
OXA1L, CHEK2, RPS4Y1, SRC, BEX1, MSX1, SLC16A1, CHGB, AKR1B10, IFI27, OLFM1, COL1A2, HS2ST1, USP7, CD69, GAPDH, EDNRB, CLEC2B, ALDH1A1, MAGEA3, CD200, DMTF1, ATP8A1, S100A7, BTG3,
PTPRN2, DMD, IGF2BP3, CCNB1IP1, AOPEP, CEACAM1, MAGEA12, SNAP25, RPL10, HEY1, CTSC, SLC2A3, SERPINB2, TSPAN7, ACTA2, SCD5, PRMT5, PI3, STEAP1, PIGP, ITM2A, CARHSP1, SFTPA2, MEN1, LOC730101,
ALDH1A2, SPARCL1, SLC35G2, PTH2R, SFTPB, ABCB1, MYO1B, SLC6A14, COL3A1, IGBP1, GPI, NKX2-1, NEFM, A2M, EIF1AY, ADM, TAF1D, MYBPC1, BTK, RAPGEF5, TAC1, PDK4, ISG15, SPINK5, IPO7,
COL15A1, STC1, TKTL1, IL1R2, TMEFF1, UQCRC2, PTBP2, TSPAN8, CDH2, OPHN1, AKAP12, TCTA, CAVIN2, LETMD1, CAPN3, STXBP6, REV3L, GPC3, NPR3, MAGEA1, DEFB4A, PRMT1, BRCA1, LRRN3, GASK1B,
MERTK, MCM2, DIO2, KCNJ15, GCNT3, AGTR1, SNHG14, ABCG2, AGPS, ATF4, DAD1, CXCL3, CCN2, CALCA, TRH, TGFBR2, PSAT1, KDM5D, FOXE1, OAS1, PDE4B, NOLC1, APOLD1, GOLGA8A, DYNC1H1,
PTCH1, PCSK1, MCOLN1, SELE, RUNDC3B, IGFBP5, VDAC2, KLHL23, FGF13, FCGBP, RPN2, COL2A1, PLCG1, OAS2, FAM184A, SLC30A10, CD93, POLR3G, B4GALT6, APEX1, KDM3A, SERPINB4, CYP26B1, GRK5, RSRP1,
SULT1C2, COX15, PRAME, CYP3A5, PCNA, DDX3Y, MAP2K6, ITPA, BCAR3, ACTA1, C1S, RPS6KA3, UGT2A3, ENTPD1, P2RY14, TPX2, BDNF, MAN1A1, NEAT1, NFATC3, SPRR2B, UBE2NL, KLHL7, DPYSL3, EIF3K,
SCAMP1, RHOA, RNF167, SLC47A1, BCAT1, HMOX2, FOXG1, TMEM230, COX4I1, COG7, CLEC2D, SERPINA1, CX3CL1, DMAC2L, HPGD, CYTH1, PSMB3, DDT, ERGIC3, TMEM100, CD34, SMAD5, NRN1, ACAA2, NDN,
DLK1, TBXT, RHOH, GYPC, PRDX1, GSTA4, PNN, STC2, CTNNA2, IL6, DNAJA2, NDUFAF4, LCMT1, IFI44, ADPRM, SMIM8, SLC25A6, KLK13, TATDN2, ACP1, HLA-DMB, VSNL1, HOPX, PTDSS1, EIF4A3,
HSPD1, GSAP, DKK1, FN1, LAMA4, CHI3L2, ATF6, MUC5B, SNRPD3, CXCL5, SLC17A6, LGALS3BP, AADAC, EGR4, RPS14P3, ATRN, PTTG1, CDK2, CH25H, GATA4, MARCKS, KARS1, FLT4, JAM3

Decreased expression (250):
SSBP2, S100A8, JCHAIN, PRKAR2B, BASP1, KRT19, SNCA, HTRA1, TARP, BMP4, AZGP1, STK26, HBD, IL7R, LCN2, CYP1B1, PDGFC, CFB, GREM1, ID1, ADIRF, CTNND1, TOB1, UCP2, LIMCH1,
CTSD, KRT7, CHI3L1, CD9, ADAM9, EHF, PLK2, SEMA3C, SC5D, PLAAT3, VAMP8, ZFP36L1, CRYAB, RHOD, ZBTB18, MZB1, NEBL, AUTS2, NAT1, TRIP6, BTG2, PTK2B, FIS1, TNS3, HCRT,
NOTCH1, FEZ1, MGLL, CLU, ACSL1, ARHGAP29, EPHX1, CDKN1C, FBP1, ACSL3, FST, BEX4, DSE, CRIP2, TACSTD2, MICAL2, SPRED2, TUBA4A, NACC2, PRKCI, IPO13, BIK, ELK3, DEGS1, SLC5A6,
KRT23, CTBP2, MYB, S100A11, ASS1, CD81, CFH, S100A2, ANGPTL2, PLAAT4, PRKACB, INPP5A, STEAP3, SORL1, EHD2, DGKZ, RIN2, WDR7, PDCD4, TRPS1, S100A9, GALNT7, PXDC1, FASN, ARMCX1,
PSTPIP2, ZNF91, G6PD, LEPR, OLFM4, OSBPL8, GNA15, SQLE, LMNB2, FADS1, RNF139, ARHGAP22, SLC43A3, SDCBP, SCUBE2, DIXDC1, TNFRSF25, LTBP2, SCD, CNOT7, GPX3, SPINT2, ALOX15B, STK3, SLC30A1,
RAB25, CDCA4, CLDN3, AHSP, RAB6A, TBC1D9, GARS1, SELENBP1, SYBU, GPNMB, GUK1, SERINC5, SDC1, NCDN, BCL2L1, PAK1IP1, SERPINE2, ELN, CAPN1, MLPH, RNF6, LXN, METRN, MBD1, MB,
ALOX5, EPHB6, MT1X, ALDH2, ALAS2, ENPP4, CP, LITAF, PPDPF, SLC7A7, ZFPM2, EMP3, GALNT3, PSD3, CLGN, LDOC1, PPP1R1A, DHCR24, ID4, APPBP2, RCAN1, LMNA, NIBAN1, ALDOA, CYBB,
TMT1A, TM7SF2, MAN1C1, PFKM, SERPINI1, SLC44A4, STK38, H1-0, OAZ3, ARL4C, SDC4, PRDX2, QKI, SH3BGRL, LTF, OLFML2A, APMAP, MACROD1, PPP1R14B, UROD, ADSL, INSIG1, RPS6KA2, YTHDF1, VWA5A,
POMZP3, RAB29, ESR1, NFE2, NUAK1, SYNE3, FTH1, OPTN, LST1, TSNAX, CAMSAP2, FJX1, CCDC92, TIMP4, KAZN, FKBP9, PDHX, FAM117A, CYRIB, ZBTB16, INTS1, SIRPA, SLC38A1, PPARG, WASHC4,
CLC, PFKFB3, ALCAM, RAPSN, BEX3, THBS1, FCGR2A, RUNX3, IDH2, RXRA, SPCS3, DGKA, MSMO1, PDLIM7, EPS15, IFNAR1, GFUS, PHLDA2, PPP1R3C, SH3TC1, PDXK, ORAI3, MRPL49, ALDH1L1, PWWP3A
